Organism: Homo sapiens
Source: Enrichr library LINCS L1000 Chem Pert
Set type: genes differentially expressed after treatment with a drug or compound
Resource: https://clue.io/

Up-regulated or higher (21):
CRB1 LAMB4 DUSP7 AMZ2 PGGT1B ALDOA ATP2B2 PGAM1 HEMK1 ANKRA2 KCND3 WWC2 ALDH9A1 FRMPD4 ITCH OGT ATP2B3 CLEC1B PRPF4 GMFB MDN1

Down-regulated or lower (16):
ABHD5, APBA1, ARHGAP19, ASAP3, ATP9B, C1orf35, CLDN15, CORO1A, DHRS2, EPOR, GNA15, HSPH1, LGI1, RAI14, SLC14A2, VIPAS39

Gene list: CPC017 MCF7 6H-bd 1008 dihydrobromide-10.0
